Set: Eucatropine
Species: Homo sapiens
Database: Enrichr library LINCS L1000 Chem Pert Consensus Sigs
Set type: genes differentially expressed after treatment with a drug or compound
Resource: https://maayanlab.cloud/sigcom-lincs/#/Download

Up-regulated or higher (244):
EMID1, TRMT61B, SF3A2, IQGAP2, LEF1, SEC14L1, SORBS3, TLK1, PHIP, MRTFB, TWIST1, TSPAN8, RPF1, KDM5D, GPA33, VEGFD, HBB, MYB, MAP2K5, RNF128, REG1B, GLCE, CHP2, PEX11A, MAGEA6,
RPS4Y1, PRKD3, SI, ANPEP, PPOX, NAGPA, SATB2, MCCC1, SCGB1D2, JCHAIN, PSMD2, SRSF5, TIMP3, GSTO1, UBE4A, NFE2L3, TMEM131, SLC26A3, RABEP2, RNF43, MYO1D, CASK, DEFA6, NEDD9, EPS8L3,
VIL1, DCT, NLRP2, CD99, ARNT2, PMEL, TJP1, MAGEA3, HEPH, EGFL6, NBAS, LTBP1, DDX1, PLA2G2A, CFTR, CD320, NPTX2, CUX2, CHEK2, FOXF1, FABP1, LIMCH1, ARL14, SLC16A1, LAMA4,
SELENBP1, CSTF2T, TMT1A, GAS7, RELN, PPARG, HMGCS2, UVRAG, DST, MME, FUBP1, RPS6KA2, SPINK5, PLSCR4, LDB2, TIMP2, CEBPA, MYCN, CEP68, CALML4, ACVR1B, SERINC5, NOX1, CHRNA3, HSD11B2,
UTRN, DNMBP, NEO1, MFAP4, FGFR2, GABRE, MEP1A, TGFBI, PIK3CB, DEFA5, TCF4, HSD17B4, KLHDC2, GAL, PDE2A, SPARCL1, HERC2, SAMM50, DIAPH2, TYR, PLXNB2, DNAJA3, ITPR1, CEACAM7, LRP1,
PDZRN3, CST6, CXCL14, RTN4, TMPRSS2, IGF2BP3, CTSZ, CDKN2C, CD36, TPSAB1, DLG1, CDH17, REG1A, MMP3, L1TD1, AKR1C3, ST14, MYLK, ACSL5, ETFB, ARHGEF40, TSC22D1, FBLN1, CHN2, PDIA3,
FHL2, CLCA4, YWHAQ, RFC4, HNRNPA0, EDNRB, ETS2, ADAM10, GCG, RANBP2, TYRP1, MMP12, NOTCH1, DACH1, CDK6, SUV39H1, NDRG2, STC2, HS2ST1, LRP4, CDC42, EXOSC4, OLFM4, JAG1, GJA1,
GIPC2, ZBED5, PLIN2, SCARB2, CDH1, HBD, LEFTY1, ZFP36L2, CPB1, WLS, EPHB2, PARP2, FAF1, CEACAM6, FABP6, GPC3, KLF4, MCOLN1, ABCB1, ZDHHC6, NRGN, PRDX2, AHNAK, SPON2, SPINK4,
ADNP, MAP2K6, KRT20, RBBP7, CA4, MARCKS, IL1R2, OLFML2A, DLK1, MAOA, SECTM1, HK2, PKP1, LGR5, TP53I3, LRRC17, EGLN3, SOSTDC1, RERE, REG3A, PPL, ATP10B, NCOR2, PRSS12, VIPR1,
FKBP5, MUC2, CLCA1, GPM6B, SYNPO, IRS2, S100A7, GUCA2A, CALR, GALNT12, TMEM158, TBL1XR1, GALC, PRSS3, PRAME, HSD17B2, APOLD1, UFC1, MSH2

Down-regulated or lower (247):
ABCC3, ACBD3, ACSL3, AK4, AKAP1, AKR1C2, AKR7A2, AMIGO2, ANKRD10, ANXA3, ANXA6, APOD, AREG, ARPC1B, ARPP19, ASS1, ATP6V1C1, ATP6V1D, ATP6V1G1, BACE2, BAD, BAG3, BBOX1, BPHL, BTG2,
C1QA, C1QB, CAP2, CAPRIN2, CAV2, CBLB, CCL19, CCL20, CCL5, CCNE2, CCNG2, CCR2, CD2, CD48, CD52, CD59, CDC25B, CFH, CHIC2, CHMP4A, CILP, CKM, CKS2, CLU, CMC2,
COL1A1, COL1A2, COPE, CORO1A, CP, CPNE1, CRK, CRLF1, CSRP1, CST7, CXCL10, CXCL9, CYB561, CYBA, CYP51A1, DEPP1, DHCR7, DKK1, DNM1L, DOK5, EBNA1BP2, EFHD1, EIF4EBP1, EIF5A, ETNK1,
F5, FCGR2B, FIS1, FST, FYB1, G0S2, G3BP1, GALNT11, GAPVD1, GLG1, GNG10, GNLY, GOLT1B, GPX3, GSTM3, GTPBP8, GUCY1A1, GZMA, GZMK, HAMP, HCLS1, HLA-DQA1, HOMER1, HOXB2, HSPA6,
ID4, IDI1, IFRD2, IGLL1, IL10RA, IL7R, IMPDH2, INAVA, INHBA, INTS6, ISG20, ISG20L2, ISOC1, KCNJ15, KCNK1, KIT, KLRK1, KRAS, KRT14, KYNU, LCN2, LDHB, LIF, LITAF, LSS,
LYPLA1, MAP1LC3B, MAP3K8, MB, MBP, METRN, MFNG, MICB, MNAT1, MPZL1, MRPS12, MRPS16, MS4A4A, MT1X, MUC5B, MYL1, NFAT5, NFKBIB, NID2, NKG7, NME1, NPC2, NR1D2, NR2F6, NRCAM,
NRIP1, NRIP3, NT5C2, NT5E, NUDT15, NUSAP1, OXTR, P4HA1, PAPSS2, PCDH9, PDE4DIP, PDLIM3, PEG10, PEG3, PLAAT3, PLEKHF2, PLOD2, PNMA2, POLR2K, PPIF, PPP1CA, PPP1R14B, PRDX1, PRKX, PRMT1,
PRNP, PRPF4, PSMG1, PTPRCAP, PTTG1, PTX3, RAB14, RAB27A, RABGAP1, RAP2A, RASGRP1, RBP4, REEP5, RGS10, RIDA, RNF19A, RPL35, RRP8, S100A11, S100A13, S100A14, S100A2, S100P, SAMD4A, SCD,
SELENOP, SELPLG, SGCE, SGPL1, SHMT2, SIX1, SLA, SLC25A32, SLC25A4, SLC38A1, SLCO4C1, SLPI, SMARCD3, SNAPC1, SPART, SPIN1, SPOCK2, SQLE, STAT4, STOM, SULF1, SULT1A1, SYNM, TERF2IP, TEX10,
TF, TFPI2, THBS2, TM7SF3, TMEM45A, TMOD1, TNFAIP8, TOM1L1, TPBG, TPD52, TRPS1, TSEN2, TYMS, UAP1, UBE2W, UGCG, UQCRB, WASL, WIPI1, WT1, ZBED2, ZBTB38
